CPC004 HA1E 24H-BRD-K36055864 (cycloheximide)-10.0
Homo sapiens, Enrichr library LINCS L1000 Chem Pert

Set type: genes differentially expressed after treatment with a drug or compound
Resource: https://clue.io/

Up-regulated or higher (105):
- ABRAXAS2 (abraxas 2, BRISC complex subunit)
- ACO2 (aconitase 2)
- ACOX1 (acyl-CoA oxidase 1)
- ACTL7A (actin like 7A)
- ADAMTS7 (ADAM metallopeptidase with thrombospondin type 1 motif 7)
- ADGRL4 (adhesion G protein-coupled receptor L4)
- ADRA1A (adrenoceptor alpha 1A)
- ALDH1L1 (aldehyde dehydrogenase 1 family member L1)
- ALDH3A1 (aldehyde dehydrogenase 3 family member A1)
- ALX3 (ALX homeobox 3)
- AMDHD2 (amidohydrolase domain containing 2)
- ANO10 (anoctamin 10)
- ANO2 (anoctamin 2)
- AP2B1 (adaptor related protein complex 2 subunit beta 1)
- AP2S1 (adaptor related protein complex 2 subunit sigma 1)
- APLNR (apelin receptor)
- APLP1 (amyloid beta precursor like protein 1)
- APOA1 (apolipoprotein A1)
- APOC1 (apolipoprotein C1)
- APOC4 (apolipoprotein C4)
- APOE (apolipoprotein E)
- APOF (apolipoprotein F)
- APOOL (apolipoprotein O like)
- ARAP3 (ArfGAP with RhoGAP domain, ankyrin repeat and PH domain 3)
- ARHGAP28 (Rho GTPase activating protein 28)
- ARID1A (AT-rich interaction domain 1A)
- ASGR2 (asialoglycoprotein receptor 2)
- ATF5 (activating transcription factor 5)
- ATP2B1 (ATPase plasma membrane Ca2+ transporting 1)
- ATRX (ATRX chromatin remodeler)
- ATXN2L (ataxin 2 like)
- BAHD1 (bromo adjacent homology domain containing 1)
- BCAR3 (BCAR3 adaptor protein, NSP family member)
- BGN (biglycan)
- BHLHE40 (basic helix-loop-helix family member e40)
- BRCA2 (BRCA2 DNA repair associated)
- CA4 (carbonic anhydrase 4)
- CASP6 (caspase 6)
- CCND2 (cyclin D2)
- CD58 (CD58 molecule)
- CDC14A (cell division cycle 14A)
- CDK13 (cyclin dependent kinase 13)
- CDT1 (chromatin licensing and DNA replication factor 1)
- CHST3 (carbohydrate sulfotransferase 3)
- CYP3A43 (cytochrome P450 family 3 subfamily A member 43)
- DDX17 (DEAD-box helicase 17)
- DHCR7 (7-dehydrocholesterol reductase)
- DHX40 (DEAH-box helicase 40)
- DNAAF2 (dynein axonemal assembly factor 2)
- DNAJC8 (DnaJ heat shock protein family (Hsp40) member C8)
- DPT (dermatopontin)
- DYRK2 (dual specificity tyrosine phosphorylation regulated kinase 2)
- EED (embryonic ectoderm development)
- EGR4 (early growth response 4)
- EIF4EBP1 (eukaryotic translation initiation factor 4E binding protein 1)
- FPGS (folylpolyglutamate synthase)
- FUT6 (fucosyltransferase 6)
- GART (phosphoribosylglycinamide formyltransferase, phosphoribosylglycinamide synthetase, phosphoribosylaminoimidazole synthetase)
- GGTLC1 (gamma-glutamyltransferase light chain 1)
- GLRA2 (glycine receptor alpha 2)
- GP9 (glycoprotein IX platelet)
- H4C5 (H4 clustered histone 5)
- HCG4B (HLA complex group 4B)
- HDAC2 (histone deacetylase 2)
- HDAC6 (histone deacetylase 6)
- IL16 (interleukin 16)
- ITCH (itchy E3 ubiquitin protein ligase)
- KCNK5 (potassium two pore domain channel subfamily K member 5)
- LAMA3 (laminin subunit alpha 3)
- LPGAT1 (lysophosphatidylglycerol acyltransferase 1)
- MIF (macrophage migration inhibitory factor)
- MSX1 (msh homeobox 1)
- NCOA3 (nuclear receptor coactivator 3)
- NFIB (nuclear factor I B)
- NR1H2 (nuclear receptor subfamily 1 group H member 2)
- NRXN3 (neurexin 3)
- NUBP2 (NUBP iron-sulfur cluster assembly factor 2, cytosolic)
- NUCB2 (nucleobindin 2)
- NUDT21 (nudix hydrolase 21)
- OXSR1 (oxidative stress responsive kinase 1)
- PAK1 (p21 (RAC1) activated kinase 1)
- PPP1R7 (protein phosphatase 1 regulatory subunit 7)
- PRDM2 (PR/SET domain 2)
- PTPRF (protein tyrosine phosphatase receptor type F)
- PWP1 (PWP1 homolog, endonuclein)
- RAB13 (RAB13, member RAS oncogene family)
- RAB31 (RAB31, member RAS oncogene family)
- RASA1 (RAS p21 protein activator 1)
- RRP12 (ribosomal RNA processing 12 homolog)
- TASP1 (taspase 1)
- TBC1D31 (TBC1 domain family member 31)
- TCF3 (transcription factor 3)
- TGM1 (transglutaminase 1)
- TMEM50A (transmembrane protein 50A)
- TRPC4AP (transient receptor potential cation channel subfamily C member 4 associated protein)
- TXNL4B (thioredoxin like 4B)
- UTP25 (UTP25 small subunit processome component)
- WASHC3 (WASH complex subunit 3)
- ZNF813 (zinc finger protein 813)
- ZNF814 (zinc finger protein 814)
- ZNF816 (zinc finger protein 816)
- ZNF821 (zinc finger protein 821)
- ZNF83 (zinc finger protein 83)
- ZNF862 (zinc finger protein 862)
- ZWINT (ZW10 interacting kinetochore protein)

Down-regulated or lower (203):
DYRK1A, ADAM18, SLC5A6, NET1, CEND1, CHRNA3, DYNC2LI1, APOOL, HADHA, NKAPD1, KXD1, CIAPIN1, DOCK6, NUP133, ITGB3BP, QTMAN, CALR, DRAM1, GRM1, FIS1, CEP85, AKAP10, CSAD, NOLC1, COL19A1,
MELK, PPIA, FOXI1, GAPDH, CCDC25, G3BP1, CENPC, DSG2, BIRC2, COTL1, ZC3H7B, POP4, EIF3M, ADCY2, C19orf53, CAPN6, MAPK13, ASPN, PLCE1, FLJ42627, IL22RA1, GHR, ACOX3, RITA1, DCK,
SMARCA4, BATF, COPZ2, ABCB6, EPPK1, SNCA, IKZF4, AOX1, ASRGL1, FGFR4, EIF4E, DLGAP4, CIZ1, CRYBB1, APBB2, CALM1, PSMC4, ZDHHC6, CLN8, DBP, EZR, CBFA2T2, ERBIN, ZNF586, KIFBP,
TCP11L1, AP3D1, NOTCH1, ADARB1, CDH6, CA12, CLEC4A, EML3, GADD45B, KIT, CIB2, BRD4, ANGEL2, CPA2, CD28, DUSP26, DRP2, POLG2, ALPK3, DECR2, PTGES, CLTCL1, EPHB3, TP53BP1, LINC03124,
DMWD, ME2, NAXD, GET1, FKBP1A, GRN, CRAT, ALDH8A1, EDN2, POU3F2, BUB1, RECK, VCL, PIK3R3, CORT, HTRA1, GSDME, FOXO4, ARHGEF16, ING1, IGF2R, RAP1GAP, RAB11B, CEP72, STIMATE,
BCLAF1, ABCA2, HSPH1, ARHGAP28, FASTKD1, ZNF132, DBT, EP400, NR3C1, CLTA, EPOR, EIF4G3, ALDH3B1, CTBS, HFE, SPDL1, CASQ2, RENBP, AHSA1, CLNS1A, CTDSP1, ADH5, KNG1, TRIM2, CRKL,
HTR5A, CTSD, COCH, CAPN1, DBR1, EFNB1, DLGAP1, EIF5A, FAIM, CCL11, CTDP1, RADX, CEACAM5, PLS1, COX7C, CORO2B, CLEC7A, KNOP1, DNPH1, MAPKAPK2, CD3E, CDC20, ARID5B, DRD1, ERAL1,
TCERG1, RFC2, AP2S1, GSTM1, DHRS7, DST, FLAD1, NUS1P3, HAVCR1, CCL8, CCKAR, IQCC, DEXI, RRP8, DTNA, AMOT, DPY19L2P2, HBB, THAP11, AIMP2, YBX3, JMJD7, SIRT3, GTF2H3, ULK2,
ATXN10, AKR1C3, XBP1
